Organism: Homo sapiens
Source: Harmonizome dataset CMAP Signatures of Differentially Expressed Genes for Small Molecules
Set type: small molecule perturbation
Association: gene-small molecule associations by differential expression of gene following small molecule perturbation
Measurement: gene expression by microarray

Increased expression (100):
ABCA2, ABCC3, ALDH6A1, ARSB, BCL2L1, BMAL1, BRCC3, BRD3OS, BTG2, BTN3A1, CASP2, CCL20, CCNG2, CENPO, CHM, CLTB, COL6A1, COPA, CREB1, CTDSP2, CXCL8, DDX3X, DENND4A, EHD1, EIF5A,
EN1, ENDOD1, FCF1, GCNT2, GIT2, GNA13, GSK3A, GULP1, HOXC8, HSP90B1, IFI6, IFNA14, IGF2BP3, ING4, KRT17, LDAF1, LIMD1, LMAN1, MAP4, MBNL2, MBTPS2, MCL1, MED28, MEF2C, MET,
MTAP, MTMR2, MTUS1, MYH14, NAB2, OAS2, OLFML2A, OSMR, PAPOLA, PAPSS2, PGAP1, PICALM, PLEKHF1, PLEKHO1, PPP5C, PRKAR2A, PSD3, PTPN12, QKI, RANBP1, RBMS2, RNASEH2B, RNF6, SCAMP1, SCARB2,
SEL1L, SENP7, SLC25A44, SMAD5, SMARCA4, SMC5, SNAP23, SOS2, SP110, SS18, ST6GALNAC4, STX16, SUGP1, SULT1A2, TAF13, TAF4B, TAOK3, TM2D1, TRAF4, TXNIP, UGT8, ULBP2, VGLL3, WDFY3, WDR1

Decreased expression (99):
ACIN1, ACTR8, ARHGEF6, ASB13, ATP10D, AVEN, AXIN1, B3GNT3, BDNF, BMP15, C1orf115, CAMK1, CBLL1, CCNF, CDC42BPB, CDK5RAP2, CENPQ, CEP131, CEP85, CLCN5, CTDP1, DDX54, DECR2, DENND2B, DNAJB2,
DNAJC13, DNAJC28, DRC8, DZANK1, ELOVL4, FGD1, FSTL3, FURIN, GBF1, GFOD2, GLDC, GNL1, GRWD1, GUSBP3, HDAC5, HPS6, IGFLR1, IPPK, IRF9, KDM5C, KPTN, KRT15, KRT86, L2HGDH, MAP9,
MATN3, MBD5, ME3, MED22, MFGE8, MMP13, NAGPA, NALF1, NDRG4, NOL12, NRGN, NUBP2, NXPE3, PAQR4, PARP16, PC, PIM2, PLOD1, POMT1, POMT2, POTEKP, PPP4R3B, RRS1, RTL8A, SDC3,
SEC61A2, SECISBP2, SMARCAL1, SMARCC2, SMARCD2, SPEG, ST3GAL5, STAG3L1, STAG3L4, SUZ12P1, TCTN1, TDRD3, TNFRSF14, TOR3A, TRMT61A, TSKU, USP18, WNT7A, XPNPEP3, ZBTB48, ZFYVE16, ZNF574, ZNF767P, ZNF862

Gene list: mianserin-2068
